# MCF7 CEDIRANIB 1ΜM 24H

Organism: Homo sapiens
Source: Enrichr library Sciplex Drug Perturbation Signatures 2025
Set type: genes differentially expressed after treatment with a drug or compound
Resource: https://jaspar.elixir.no/

Up-regulated or higher (500):
ABCA3, ABCC5, ACAP2, ADAM10, ADAR, ADARB1, ADCY1, AFF4, AGPAT3, AHNAK, AKAP1, AKAP9, ALCAM, ALDH1A1, AMZ1, ANK3, ANKRD12, AOPEP, AP2S1, APP, APPBP2, APRT, ARCN1, ARFGEF3, ARHGAP12,
ARHGAP24, ARHGEF28, ARPC1B, ARRDC1, ARSD, ARTN, ASAP1, ASH1L, ASTN2, ATG10, ATP5F1A, ATP5F1C, ATP6AP1, ATP6V0D1, ATP6V1F, ATP6V1G1, ATRNL1, ATXN1, ATXN7L1, BAG1, BASP1, BAZ1B, BBX, BCAR3, BCAS3,
BCAS4, BCAT2, BCL2L1, BICRAL, BMPER, BMPR2, CA2, CALCR, CALM1, CAPN1, CAPNS1, CAPZA1, CARMIL1, CCDC170, CCNY, CCSER2, CDH18, CERS6, CFAP97D1, CHEK2, CHMP1A, CHST12, CISD2, CKAP4, CLDN3,
CLDN4, CLN8, CLU, CMYA5, CNKSR3, COBL, COG4, COX4I1, COX5B, CPNE3, CPT1A, CST3, CTSA, CTSD, CUTA, CYP20A1, DCAF6, DCDC2, DCP2, DCTN4, DENND4A, DENND4C, DEPTOR, DGKH, DIP2B,
DNM2, DNPEP, DNPH1, DOCK7, DOCK8, EFNA5, EHBP1, EIF1, EIF2AK3, ELAPOR1, ELF2, ELF3, ELOVL2, ELP2, ELP6, EMC3, ENPP1, ENSA, EPB41L4A, EPB41L5, EPHA6, EPHB1, EPS15, ERBB3, ERBB4,
ERC2, EVL, EXD3, FAR1, FBP1, FBXL20, FCHSD2, FHIP2A, FIGN, FLNB, FOXA1, FOXJ3, FOXN3, FOXP1, FRAS1, FREM2, FRS2, FTL, FTO, FXYD3, FZR1, GAB2, GALNT6, GAPDH, GATA3,
GIGYF2, GMEB2, GNA11, GNAI2, GNAS, GNB1, GNB2, GOLGB1, GPATCH2, GPC6, GPRC5A, GPX4, GREB1, GSTM3, H2BC8, H3C4, HECTD1, HELB, HIPK1, HIVEP3, HMCN1, HMGB2, HMGN1, HNRNPUL1, HP1BP3,
HRNR, HS6ST3, HSBP1, HSCB, HSPB1, IFI6, IFT140, INVS, IQGAP1, IREB2, IRS1, ITM2B, ITPRID2, ITSN2, JAK1, JAK2, KAT6B, KCNK5, KHSRP, KIAA0232, KIAA1191, KRT18, KRT19, KRT8, LAMA5,
LARGE1, LARP1, LASP1, LATS1, LDAH, LGALS12, LGALS3, LLGL2, LMBR1, LMX1B, LONP2, LPCAT1, LRP10, LRP1B, LRRC41, LRRC58, LRRFIP1, LSM14A, LYRM2, MACROH2A1, MAN1A1, MAP3K13, MAPK1IP1L, MAPKAP1, MARCHF7,
MARVELD2, MAST4, MAVS, MB21D2, MBNL3, MBOAT7, MCC, MCM4, MECOM, MEGF9, MEIS3, MGAT4A, MINDY1, MINDY2, MIPEP, MKNK2, MLPH, MNX1, MPP2, MRPL13, MRPL37, MRPL41, MRPS18B, MSH3, MTMR12,
MTMR4, MYCBP2, MYL12A, MYL12B, MYL6, MYO5C, MYO6, MYOF, MYRIP, MZT2A, NAA50, NAALADL2, NCAM2, NCOA1, NDUFS1, NDUFS8, NECAB1, NEDD9, NFAT5, NFATC2IP, NFE2L2, NGLY1, NHERF1, NINJ1, NOL10,
NOS1AP, NPHP3, NQO1, NR2F2, NRG3, NT5C3A, NUCB2, NUCKS1, NXNL2, OAZ1, OGA, OSBPL8, OSBPL9, P4HB, PARD3B, PARD6B, PARK7, PARP4, PATJ, PAWR, PBRM1, PDE4D, PDZRN3, PEBP1, PFN1,
PGCKA1, PGLS, PGR, PHACTR2, PHACTR4, PI4KB, PIK3R1, PITPNC1, PKIB, PKM, PLCB4, PLIN4, PLXDC2, PLXNA4, POLR2L, POTEF, PPM1E, PPM1H, PPP3CA, PREX1, PRPF8, PTGES2, PTP4A2, PTPN3, PTPRF,
PTPRG, RAB31, RAB3GAP1, RABEP1, RAD23B, RAD51C, RANBP17, RAPH1, RBM3, RBM41, RBM47, RBPJ, RERE, REST, REV3L, RHOB, RHOBTB3, RICTOR, RILPL1, RIN2, RNF103-CHMP3, RNF115, RNF130, RNPS1, ROBO1,
ROCK2, RPL11, RPL13A, RPL14, RPL15, RPL18, RPL18A, RPL19, RPL28, RPL29, RPL30, RPLP0, RPN1, RPS15, RPS19, RPS2, RPS5, RPS8, RPSA, RSL1D1, SACK1B, SAPCD2, SCRN1, SERF2, SET,
SETD2, SETD5, SH3D19, SHANK2, SHQ1, SHTN1, SIAH2, SLC24A3, SLC25A25, SLC25A43, SLC2A1, SLC2A10, SLC30A5, SLC30A9, SLC35B2, SLC38A1, SLC39A6, SLC3A2, SLC44A2, SLC9A2, SMAD2, SMG1, SMIM14, SMURF2, SNRNP70,
SNTB2, SNX24, SOS1, SOS2, SPAG9, SPATS2, SPDEF, SPINT2, SPNS1, SPOP, SPOPL, SPPL3, SPTLC2, SREBF2, SRFBP1, SRP14, SS18L1, SSH1, SSR1, ST8SIA4, STAG2, STARD13, STAU2, STC2, STIP1,
STX8, STXBP1, SVIL, SYNCRIP, SYT1, SYTL4, TAC4, TAOK1, TAOK3, TAPBP, TBC1D10A, TET3, TFF3, THRAP3, THRB, TIAM2, TK1, TLE5, TM7SF2, TM7SF3, TM9SF4, TMBIM4, TMBIM6, TMED8, TMEM164,
TMEM178B, TMEM184B, TMEM192, TMEM229B, TMEM64, TNRC6B, TOB1, TOR1B, TPD52L1, TRA2A, TRIM37, TRIM56, TRPC1, TRRAP, TSG101, TSTD1, TXN2, TYW1B, UBA3, UBE2R2, UBTD2, UCP2, UFC1, UNK, URGCP,
UTRN, VEZF1, VPS8, VSIG10, WDFY3, WSB1, XBP1, XPR1, XRN1, YAP1, YIPF3, YTHDF1, YWHAB, ZBTB4, ZC3H4, ZCCHC7, ZDHHC12, ZFHX3, ZFYVE9, ZMYM5, ZMYND8, ZNF44, ZNF609, ZNHIT1, ZNRF1

Down-regulated or lower (499):
ABAT, ABCA12, ABCC3, ABTB2, ACACA, ACTN4, ADGRV1, ADIPOR2, ADNP, AGAP1, AGO2, AGO3, AHCTF1, AK1, ANKRD11, ANKRD13C, ANKRD27, ANKS1A, AP3B1, APBB2, APOD, AREG, ARID1B, ARID2, ARID4B,
ARL15, ARL6IP1, ASAP2, ASCC3, ASF1B, ASL, ATAD2, ATP1A4, ATP2B1, ATP5F1B, ATP5MC2, ATP5MF, ATP6V0A2, ATP9A, ATRX, ATXN2, B3GALNT2, B4GALT1, BABAM2, BACE1, BARD1, BAZ1A, BCAS2, BCL2L11, BMP7,
BRD4, BRIP1, BTBD7, BTRC, BZW2, CA4, CADM1, CAMKMT, CAMSAP2, CANX, CAPN8, CASK, CBL, CCAR1, CCDC14, CCDC47, CCDC6, CCDC88C, CCND1, CCSER1, CCT3, CDC27, CDK13, CDK19, CDKAL1,
CDR2, CDYL, CENPF, CENPP, CEP128, CEP290, CEP350, CEP95, CHD9, CKAP5, CLASP1, CLTC, CMIP, CNOT4, COL4A5, CPA6, CPSF7, CSDE1, CSE1L, CSNK2A2, CSRP1, CTBP2, CUEDC1, CWC27, CYB561,
CYFIP1, CYRIB, CYTH1, DAAM1, DCAF7, DDB2, DDTL, DDX5, DDX6, DHCR24, DHDDS, DHTKD1, DIAPH1, DLG5, DNAH14, DNAJC1, DNAJC2, DNMBP, DPM1, DSCAM, DSPP, DSTN, DYNC1H1, ECD, EEF1A2,
EEF2, EIF3I, EIF4A3, ELK4, EML4, EMP2, ENAH, EPCAM, EPRS1, ERBIN, ERGIC2, FAF1, FAM117B, FAM120A, FAM120B, FANCA, FANCC, FANCI, FANCM, FASN, FBXO11, FBXO33, FBXO34, FBXO42, FGFR1,
FLNA, FNBP1L, FNDC3A, FNDC3B, FOXO3, FRYL, FUBP1, FUT8, GALC, GANAB, GATAD2A, GFRA1, GMDS, GNA13, GNA14, GOLGA4, GPATCH8, GPD1L, GPHN, GRAMD1A, GRB2, GRHL2, GSE1, GSK3B, HACD2,
HCFC1, HDAC8, HDGFL3, HECTD4, HMBOX1, HMGB1, HMMR, HNRNPF, HOOK2, HS3ST3A1, HSDL2, HSF1, HSP90AA1, HSP90AB1, HSPA4, HSPH1, HUWE1, IARS1, IGF1R, IGFBP5, IGSF1, ILF2, INPP4B, IPO9, ITCH,
ITGB6, IWS1, JADE2, JARID2, JMJD1C, JUP, KDM5B, KHDRBS1, KIAA1671, KIAA1958, KIF2A, KITLG, KLHL20, KMT2A, KMT2E, KPNA6, KPNB1, KRT80, KTN1, KYNU, LAPTM4A, LCLAT1, LDLR, LDLRAD4, LIN52,
LIN9, LMNB2, LPP, LRIF1, LRP8, LSG1, MACROD1, MACROD2, MAML3, MAP2K1, MAP3K1, MAP3K11, MAP3K20, MAP7, MARK3, MDM2, MDM4, MED13L, MEF2A, MELK, METTL8, MGMT, MICU1, MIDEAS, MIS18BP1,
MKI67, MLLT3, MON2, MREG, MRI1, MRPS27, MRTFA, MSI2, MUC5B, MYO9A, N4BP2L2, NAA15, NALF1, NAV1, NBAS, NBPF14, NCKAP5, NCOA2, NCOA3, NEBL, NEO1, NF2, NFATC3, NIN, NIPBL,
NOP58, NPAS3, NPDC1, NR6A1, NRCAM, NRF1, NRIP1, NSD2, NUFIP2, NUP153, NUP160, NUP58, ORAI2, OSBPL10, PACS1, PARD3, PARN, PBX3, PCDH7, PCGF6, PDIA3, PDS5A, PDXK, PEAK1, PFDN4,
PIAS1, PICALM, PIEZO1, PITPNA, PITPNB, PKP4, PLCB1, PLEKHA4, PLEKHH2, PMEPA1, PNKD, POLR2A, POP7, PPM1D, PPM1G, PPP1R12A, PPP1R13B, PPP1R15B, PPP2R5E, PRAG1, PRKDC, PRKRIP1, PRLR, PRPF3, PRRC2B,
PSEN1, PSMA3, PSMA5, PSMA7, PSMD14, PSMD6, PSME4, PTEN, PTGES3, PTK2, PTPN2, PTPRK, PTTG1IP, PUM1, PXDN, RAB11FIP1, RAB40C, RAB7A, RACK1, RAD51B, RALGAPA2, RALGPS2, RBM25, RCOR1, REEP3,
REPS1, RERG, RFWD3, RGS6, RHPN2, RMND1, RMND5B, RNASE1, RNF149, RNF216, RNF24, RPL6, RPLP1, RPRD2, RPS27A, RPS6, RPS6KB1, RSF1, RTN3, RTN4, RUNX1, RYK, SAE1, SAMD12, SCAI,
SCAMP2, SCCPDH, SCD, SCMH1, SCUBE2, SEMA3C, SERBP1, SERPINA2, SERPINA3, SGCG, SH3BGRL, SH3RF1, SIDT1, SIK3, SIL1, SIN3A, SIPA1L3, SKA2, SKI, SKIL, SLC19A1, SLC1A5, SLC44A1, SLC4A7, SMC1A,
SMCHD1, SMURF1, SMYD3, SND1, SORT1, SPICE1, SPIDR, SPIRE1, SPPL2A, SPSB1, SPTSSB, SQLE, SRGAP2, SSR4, STAT1, STIL, STK24, STRBP, SULF2, SUMO2, SUPT16H, SUPT6H, SYNJ2, SYT12, SYTL2,
TAF15, TANC2, TANK, TARBP1, TASOR2, TBC1D12, TBC1D5, TBC1D9, TBL1X, TBL1XR1, TCOF1, TFF1, TFRC, TGFB2, TIAM1, TLK2, TMED3, TMEM245, TMTC2, TOM1L2, TOP1, TRAPPC10, TRIO, TRPM7, TRPS1,
TSEN2, TTC3, TUBA1C, TUBB, TUBD1, TUG1, UBA52, UBE2D3, UBE2E2, UBL4A, UBR3, UBR5, UGGT2, ULK1, UPF2, USP15, USP32, USP6NL, VAPB, VAV2, VCL, VDAC2, VKORC1L1, VMP1, VTI1A,
WAC, WARS1, WASL, WDR20, WEE1, WWC2, WWOX, WWP1, XPO5, XRCC5, YAF2, YLPM1, YTHDC1, YWHAZ, YY1, ZC3H18, ZDHHC9, ZFP36L2, ZKSCAN1, ZMYM2, ZNF512B, ZNF638, ZNF675, ZSWIM6
